# LJP006 HT29 24H-dasatinib-10

Organism: Homo sapiens
Source: Enrichr library LINCS L1000 Chem Pert
Set type: genes differentially expressed after treatment with a drug or compound
Resource: https://clue.io/

Up-regulated or higher (157):
SPINK1, PCCA, NNMT, SH3YL1, PROM1, DDIT4, WFDC2, FAM13A, SIDT2, ORAI3, CEACAM6, CD24, SKAP2, RAB13, PERP, EHF, MVP, HPGD, ERBB2, SLC3A1, GOLGA8H, RRAGC, IRS2, DEFB1, CERS6,
UBL3, GOLGA8A, SULT1A1, LYN, LITAF, GRAMD2B, GOLPH3L, PBXIP1, CDKN1C, ZBTB20, RPS27L, NDRG1, ECHDC2, ATP9A, SELENOP, CX3CL1, PHACTR2, SCGB2A1, RPL31, GNAS, CDH1, LCN2, TTC3, CXCL5, PRUNE2,
HNMT, ALDH6A1, NRIP1, ELF3, CRYAB, ATP6V0E1, CARMIL1, TNFSF10, INAVA, ERBB3, LXN, CTSA, MFAP5, DDX17, FOXO4, GRN, SELENBP1, ITM2C, ADD3, PCYOX1, MID1, ALDH1A1, MAP7, STXBP1, GALNT12,
HLA-E, WIPI1, DYNLRB1, TNIP1, AIF1, CCNG1, SLC2A10, FOXO3, PINK1, PDZK1IP1, C1RL, TCN1, ARL6IP5, ME1, DUSP3, TPP1, TFF3, TXNIP, RAB4A, OSBPL1A, YPEL5, PHYH, IGBP1, MAF, NUPR1,
AOC1, GLRX, ZKSCAN1, EFNA1, TOX3, ANXA4, IQGAP2, DAB2, MKNK2, FOLR1, ZNF652, SLPI, SLC67A1, SLC44A4, TSC22D3, BAZ2B, SLC4A4, SESN1, REG1A, ACKR3, DAPK1, NBR1, PBLD, ZNF292, PSMB8,
COX4I1, CEBPA, TPM1, UGT2B28, VIM, GPX3, CASP7, MXI1, MLPH, VNN1, FTH1, MYO6, EMX2, HDAC6, HOOK2, CTSB, PLPP3, C1orf115, SOX4, MGST3, BNIP3L, RAP1GAP, PROS1, QPRT, VAT1,
SAT1, PDZK1, GABARAP, ZNF91, PRSS8, FCGBP, LGMN

Down-regulated or lower (122):
RFC3 HPRT1 COL1A2 NEK2 MCM7 NOLC1 PEG10 CYCS ZWINT CDC6 CTNNAL1 ABCE1 MCM6 DPH2 MCM4 YKT6 FN1 MCM10 DUSP6 RAN TRIP13 SUV39H1 NOP16 PTGS2 PBK
MCM3 PNP TIMELESS OIP5 POLR1G ELOVL6 PCNA LEF1 CDKN3 EMP1 PAICS CENPU ARPP19 EZH2 IPO5 UCHL1 RAD51AP1 RFC5 EGR3 EFEMP1 FEN1 CDCA4 TYMS ODC1 TCL1A
IGLL1 RRM2 DTL EGR2 MAD2L1 LOXL1 SLC5A6 GINS2 MAK16 CD320 CKS1B ANP32E DHRS2 BOP1 CDK1 DBF4 CSE1L MRTO4 RACGAP1 EREG GPRC5A LMNB1 MYBL2 DKK1 TNC
VRK1 ATG3 IER3 TK1 PDSS1 ENC1 ACOT7 PHLDA1 NUSAP1 SFRP4 CACYBP UPP1 PPAT CPE TMPO CKS2 COL10A1 LMNB2 HMGB2 MELK FOSL1 DNAJC9 ID3 BTG3 CEP55
UCHL5 ID1 CCNA2 MYBL1 SRM FABP5 C1QBP TMEM158 AGPAT5 PUS7 NME1 CTPS1 NPY1R NELL2 RANBP1 BIRC5 PCLAF RUBCNL MCUB EPB41L2 DUSP2 SLCO3A1
